Organism: Rattus norvegicus
Source: Enrichr library DrugMatrix
Set type: genes differentially expressed in rat or human cells and tissues after a compound
Resource: https://ntp.niehs.nih.gov/drugmatrix/

Up-regulated or higher (301):
Acox2, Acy1, Adi1, Adss2, Adtrp, Agt, Aifm1, Ak3, Akr1a1, Akr1c14, Akr1d1, Akr7a3, Alas1, Anapc2, Anapc5, Arg1, Asic3, Atp5f1a, Atp5f1c, Atp5f1d, Atp5mc1, Atp5mc3, Atp5mf, Atp5pb, Atp5po,
Atp6ap2, Avpr1a, Bcap31, Bkgd, Bpnt1, Bri3, Btf3, Bzw1, C10h5orf15, C1qbp, Ca2, Calm2, Calm3, Capn9, Cbs, Ccng1, Cct2, Cd14, Cdc42, Cdk1, Cdkn3, Cdo1, Ces1c, Cfl1, Chordc1,
Cidea, Cisd1, Cited4, Clpx, Cnn3, Cops9, Cr1l, Crym, Cth, Cyb5a, Cycs, Cyp2c6, Cyp3a23-3a1, Cyp3a9, Dctpp1, Ddx24, Dph3, Dpys, Dynll1, Eef1b2, Eef1e1, Eef1g, Eif2s1, Eif2s2, Eif3g,
Eif3h, Eif4a1, Eif4ebp1, Enpp2, Ephx1, Esd, Fam98a, Fem1b, G0s2, Gars1, Gc, Gdi2, Gfm1, Ghdc, Glyatl2, Gsta2, Gstm1, Hadh, Hadhb, Hao2, Havcr1, Hibadh, Hikeshi, Hmgn1, Hmgn3,
Hnrnpa1, Hnrnpf, Hnrnpk, Hnrnpm, Hprt1, Hsbp1, HSD3B, Hspa8, Hspb8, Hspe1, Iars1, Ibsp, Igfbp2, Immt, Inmt, Insig2, Itih3, Itpa, Jagn1, Katnbl1, Kcna2, Pnp, Lage3, Lamp1, Lars1,
Ldlr, Lgals8, Lman1, LOC685548, Mal2, Mgmt, Mgst1, Micos10, Mif, Mrfap1, Mrpl11, Mrpl18, Mrpl30, Mrpl42, Mrpl53, Mrps12, Mrps30, Mrps35, Mrps5, Mst1, Mtch2, Naxd, Ncln, Ndufa3, Ndufa5,
Ndufb11, Ndufb5, Ndufb7, Ndufv2, Nedd4, Nedd8, Net1, Nifk, Nipsnap3a, Nit2, Nme1, Nme2, Nme3, Nnt, Nomo1, Npm1, Nr0b2, Nsa2, Nudt4, Orm1, Osbpl9, Otc, Pabir1, Paics, Park7,
Pcbp1, Pdlim1, Perp, Pfdn1, Pfkfb1, Pgam1, Pgap6, Pgk1, Pgrmc1, Pigr, Plau, Plpp2, Pnpla2, Pold4, Pon1, Pon2, Ppa1, Ppp2r1b, Prdx1, Psat1, Psma1, Psma4, Psma6, Psmb3, Psmc1,
Psmd4, Psmd6, Psph, Ptcd3, Ptgr1, Ptpn7, Rab5if, Rack1, Rai14, Ran, Rbbp7, Rbis, Rbm25l1, Reep6, RGD1561181, RGD1563521, Rheb, Rnf10, Rpl10a, Rpl18, Rpl21, Rpl23, Rpl29, Rpl32, Rpl39,
Rpl6, Rps10, Rps11, Rps17, Rps19, Rps20, Rps3a, Rps5, Rps6, Rps8, Rpsa, Rrp7a, Rsl1d1, S100g, Sars1, Sec11a, Selenow, Shmt2, Slc25a3, Slc37a4, Slc3a2, Slc40a1, Slc7a12, Smad5, Snrpel1,
Snw1, Sod1, Sparc, Spcs3, Spon2, Srek1ip1, Srm, St3gal6, Stat3, Stmn1, Suclg1, Sult1b1, Sult1e1, Tardbp, Tcp1, Tfrc, Timm13, Timm17a, Timm23, Timm8a1, Tln2, Tmem147, Tnfrsf9, Tomm22, Tpsb2,
Trap1, Trnt1, Tuba1b, Tubb4b, Tubb5, Tusc3, Txn1, Ube2b, Ube2f, Ubqln1, Ugdh, UGT1A6, Uqcrc2, Uqcrh, Utp3, Vdac2, Vdac3, Vmp1, Vps25, Vps29, Vps51, Wdr12, Wsb2, Xirp1, Yars1,
Ywhah

Down-regulated or lower (299):
Carhsp1, Ddc, Fabp7, C1qa, Rnls, Selenof, Hacd2, Snrnp25, Ip6k1, Serpind1, Nr1h3, Yipf1, Wfdc2, C1qb, Hacl1, Zfp36l1, Echdc1, Arap1, Cdc50a, Apoc1, Sult2a1, Fads1, Icam1, Psmb9, Cmbl,
Cpn1, Pah, Map2k5, Acadl, Gls2, Cyp2a2, Slc22a7, Dgat2, Pemt, Pck1, Ldhal1, Tsc22d1, Oas1k, Sc5d, Popdc2, Ddhd1, C3, Ctsf, Cpb2, Pgrmc2, Adprs, Apoa1, Gamt, Dynlt3, Slc10a1,
Scarb1, Mat1a, Dnase1l3, Lypla1, Amacr, Tyrobp, Khk, Serpina3m, Prodh2, Nt5e, Rpl12, Inhbe, C4bpa, Apoa5, Slc7a9, Msrb1, Psme2, Grhpr, Pecr, RGD1309362, Tmem256, Asgr1, Ivd, Stat2, Cela1,
Tmed7, Abcb6, Asgr2, Pc, Adh1c, A2m, Hpn, Os9, Csrp1, Acox1, Rnase4, Slc25a25, Mdh2, Tpt1, Dnajc3, Nrep, RGD1565157, Tars1, Mfsd2a, Slc22a1, Phb2, Hrg, Echdc2, C5l1, Acat1,
Serf2, Rarres2, Itih4, Cyp51, Hsd17b6, Isca2, Tmem150a, Inpp5d, Ppp4r3a, Lamtor2, Hsd17b10, Uox, RT1-DMb, Ece1, Serpina11, Anapc11, LOC100910973, Lipc, Aif1, Tst, Gsta3, Msmo1, Ehhadh, Tat, Slc19a2,
Fads2, Fth1, Fasn, Mpc1, Sdc2, Mvd, Sert1, Lamtor1, C2, Erp29, Slc6a13, C9, Tmem97, Gjd2, Cyp2e1, Ces1e, LOC302085, Napa, Apoa2, Rbp1, Eci3, Retsat, Hspa5, Rnaset2, Cavin3,
Rida, Acaa2, Vkorc1, Apcs, Cd302, Ccl6, Ldha, Acp2, Apoe, Gbe1, Rdh5, Cd74, Rab17, Tprg1l, Fgb, Srsf5, Etfb, Cyp4f6, Ahcy, Npc2, Polg2, Acss2, Mtarc1, Glul, Fcna,
Slc38a3, Manf, Upb1, Cp, Fcgrt, Lcat, Reln, Cyp7a1, Acaa1b, Nr1h4, Urah, Masp2, Serpina3c, Aldh3a2, Glod5, Fdft1, Fetub, Pdia3, Acsl1, Depp1, Sts, Tmem14c, Pdia5, Rpl10, Serping1,
LOC120101643, Sdf2l1, Igfbp3, Psme1, Ninj1, Acly, Abcc6, Pnrc1, Srd5a1, Psmb10, Oaf, Sult1a1, Papss2, Psmb4, Dpagt1, Serpina3n, C4bpb, Ppp1r3c, Kdelr2, Swi5, Nsdhl, Dpyd, Abca8a, Slco2b1, Ang,
Acadm, Cyp3a18, Tspan31, Fabp1, Alcam, Tmem205, Gstt3, Gnmt, Hmgcr, Pbld1, Samm50, Lrp1, Hmgcs1, Tmbim6, Plg, G6pc1, Ube2l6, Kank1, Psmc2, Mcee, Cdh1, Tmem176a, Sigmar1, Csad, Pdia4,
Cox7b, Comt, Nlgn2, F10, H1f0, Rcl1, Crat, Spp2, Cxcl12, Sar1b, Slc22a18, Pttg1ip, Lhpp, Mrpl16, Mag, Pts, Aox1, Pmvk, Fmo5, Ca3, Idi1, RT1-Da, Vtn, Kmo, Hp,
Adora3, Anpep, Prodh1, Stac3, Ankrd13c, Serpina10, Baat, Prph, Ebp, Ndufb8, Clk4, Mgat4b, C1s, Ugt2b15, Serp1, Hmga2, Abi1, Cfi, Cyp2c22, Rdh11, LOC100125365, Tmed9, Selenop, Azgp1

Set: Norethindrone-375 mg/kg in Corn Oil-Rat-Liver-1d
